Organism: Homo sapiens
Source: Enrichr library RummaGEO DrugPerturbations 2025
Set type: genes differentially expressed after treatment with a drug or compound
Resource: https://rummageo.com/

Up-regulated or higher (310):
STX3, ZFAND5, HMSD, PLXNC1, PCSK5, STAP2, BRIP1, NRIP1, APOBEC3C, VAMP4, CABYR, ANGPTL2, RAB29, FSCN1, COG5, PFKFB2, SLC38A1, CYLD, FMOD, CRTAC1, COL5A2, MED8, USP51, TBCA, BEX4,
NME3, SLC1A4, KIF15, BCL11B, DMXL2, RRAGD, NRXN3, FOXI3, SOX6, EPHA10, TFAP2A, MPZ, RASL11B, SHROOM1, SEMA4A, MAD1L1, SCPEP1, TMEM178B, MAFG, FZD1, GCNT4, VEGFB, ZBTB10, SLC17A5, MAPK4,
MTMR14, DNAJC6, SHC2, SMIM10L1, CADM1, CPVL, TMEM35A, PIR, WIPI1, PLA2G1B, GLP1R, KDM3A, NR1D2, COL9A2, PPT2, NCOA3, BMP7, FNIP2, WWOX, CACNG7, SPOCK1, DHRS7, NRXN1, FOXC1, PHYH,
CHMP4C, SLC35D2, PANX2, BAIAP2, ECHDC2, SMIM10L2B, ARHGEF28, CSRNP3, VEPH1, GYPC, GGACT, SUGCT, GOLT1A, SHC1, XYLB, ASCL1, AHNAK2, TMEM200B, EBF1, PAIP1, PARP16, ALLC, COL24A1, FOXD3, GSTM2,
COMMD9, STRA6, SOX5, IFT52, CNPPD1, WNT5A, DCAF12L2, ENDOG, SELENOM, SLC25A16, EGLN2, LPIN3, TTC9, SMARCA2, ELOVL4, CACNG6, GPM6A, WNT9A, NTN3, RPS6KC1, KLHL22, LXN, VAPB, PLAAT5, PCDHGA9,
SERPINF1, DVL2, KLHL21, WDR6, AKR1C1, HSD17B14, IGDCC4, ISLR2, STXBP2, TOM1, CHMP1B, PGM5, CLCN5, ZNF536, GSTM3, GADL1, DCHS1, DMRTA2, PRDM16, OSGIN1, MFSD1, LRRC27, OLIG1, ZNF446, UCHL1,
FKBP14, PRR15, HMOX1, KIAA0319, ELMOD2, FOLR3, ATOSA, PCDHB3, CPA2, TAFA5, PCDHAC2, GCLM, CCDC22, VPS13B, SLC44A5, HSPA13, TP53INP2, S100A6, NEUROG2, ALDH16A1, GSTP1, C1QL4, LMO7, SQSTM1, DSTYK,
PRMT8, ANKRD44, CORO1B, UAP1L1, MAP4K3, GFM1, ARSL, NOL4, LRRC4B, LNPK, PLEKHG1, ZFP90, LRRC49, LMNA, TMEM47, VCAN, SCN9A, TLX3, RELN, ELFN1, PARD3B, PPP1R3B, PSENEN, PTH1R, PCDHB16,
NEXMIF, PMF1-BGLAP, SLC25A23, PITX2, TRIM54, ATOSB, GAP43, TAS2R3, LNX1, CLCN7, VWA1, WDR48, TLX1, ABL1, CRACR2B, CCNG1, TMEM64, FZD10, DDR2, NUB1, REEP1, CADPS, ABHD4, SLC22A25, NAP1L2,
PYGB, PIP4P1, TSPAN5, SLC4A2, SCUBE2, ZNF185, COL9A1, HOXD11, NPC2, TRPM3, SEMA3C, DOCK11, CCDC181, ELL3, NIBAN1, PIM3, PCDHB5, FRRS1, TFPT, USP11, PRLR, SLC4A8, BCL9L, LYSMD1, ENPP2,
C2CD4C, DYNC2H1, TKT, RGS14, DEPP1, NQO1, SLAIN1, FGF11, ARMCX3, ECM2, NINL, GATM, AMFR, ITM2C, GOLGA1, DAAM1, TPM2, TMUB1, SKA1, ZNF516, NR6A1, JAKMIP3, SLC37A1, SNX19, PLEKHG4,
EXOC3L1, PLCB1, CXXC1, PRPH2, RFXAP, CHIC2, PGR, FTH1, EID3, WDR41, GCLC, PFN2, RAB3IP, P4HB, MSL3B, PTPRU, PXMP2, QRFP, CDKN2C, RTN3, MSANTD4, WASL, SLC8A1, NAGK, PCK2,
KCNG3, SLC9A5, BOD1, RAB3IL1, KCTD11, MAGED2, LGALSL, HINT3, EYA1, MAGEH1

Down-regulated or lower (327):
AASS, ABCB1, ABCB4, ABLIM1, ADAMTS10, ADAMTS9, ADAP2, ADCY1, ADGRB1, ADGRE5, ADPRH, ALDH18A1, ALX4, ANGPT1, ANKLE1, APELA, ARC, ARHGAP10, ARHGAP4, ARHGAP44, ARHGAP6, ARHGAP8, ARHGEF5, ARL5C, ARRDC2,
ASMTL, ATP2A2, ATP8B2, AUTS2, AVPR2, B3GALT2, B3GAT1, B4GALNT3, BARX1, BCL9, BTNL9, BUB1B-PAK6, CACNA2D4, CACNB4, CAMK1D, CAPN14, CARD10, CATSPERZ, CCDC142, CCDC6, CCKBR, CCNE1, CD19, CD55, CDC25B,
CDKAL1, CERS1, CHRAC1, CHRM1, CLDN1, CLINT1, CMBL, CNNM4, CNTFR, CNTN1, CNTNAP2, COASY, COL27A1, COL4A4, CPAMD8, CPT2, CRLF1, CRLF3, CROT, CRYM, CRYZ, CTSC, CXCL14, CYYR1, DCTPP1,
DESI2, DOC2B, DOCK6, DPP4, DROSHA, DSE, DUSP9, EEF2K, EFTUD2, EHD2, EHD3, ELK4, ELL2, EMB, ENG, ENOX2, ENPP4, ENPP5, EPB41L4B, EPHA6, EPHB6, ERCC2, ERICH5, EZHIP, F7,
FAM124A, FAM124B, FGF12, FKBP4, FLG2, FMNL2, FSTL5, GABRA5, GAL3ST1, GALNT14, GALNTL6, GDF7, GIPC3, GJB6, GNG11, GOLGA7B, GPR37, GTSF1, GUCY2D, HAND2, HAPLN4, HAS3, HCK, HEBP2, HES7,
HOXC10, HOXC11, HOXC12, HOXC9, HPSE, IDO1, IFITM2, IFT46, IGSF1, IKBKE, IL17RB, IL20RA, IL27RA, IL2RG, ILDR1, IMP4, IRX4, JMY, JPH1, JPH3, KCNC1, KCNK2, KIF18B, KIT, KL,
KY, LAMA4, LGALS8, LGSN, LIN7A, LIPH, LPL, LRRC34, LRRFIP1, LRRN2, LTBR, LYN, MAP2K3, MATK, MCAT, MCUB, MELK, MFF, MFNG, MGAT4C, MGAT5B, MMACHC, MMP12, MMP16, MMP28,
MOB3B, MOV10, MPP2, MPV17L2, MRPS15, MSL2, MYO1E, MYO5C, MYOCD, MYOM1, MYOZ3, MYT1, NALF1, NCS1, NEDD4L, NEIL2, NEU3, NFE2L3, NKAIN1, NLRC5, NME1, NPW, NRCAM, NSG1, NTN1,
NUP88, OSBPL10, PA2G4, PARP14, PARP8, PAX9, PCDH20, PCDHGB5, PCSK1N, PDE10A, PDE1B, PDE6B, PDS5B, PHC3, PHF11, PIM2, PIPOX, PLAC9, PLEKHA5, PLPPR4, PLPPR5, POGK, POLR3E, PPARG, PPP1R14C,
PRICKLE1, PRPS2, PRR5-ARHGAP8, PRRG4, PTPN12, PYCARD, QPCTL, QSER1, QSOX1, RAB27B, RAC2, RAI1, RANBP1, RASSF3, RAX, RBM27, RBM33, RBM38, RBM6, RBP4, RCC2, RDH10, RFX7, RGS2, RHOF,
RIMS4, RIPK4, RTL8B, RUNDC3B, RXYLT1, SBNO1, SCARB1, SEMA3D, SERINC5, SFMBT2, SHISA8, SLC17A9, SLC25A22, SLC43A3, SLC8B1, SLCO3A1, SLITRK3, SNAPC4, SNTG2, SNX7, SOAT1, SOHLH1, SOX8, SPATA2, SPOCK3,
SRMS, SRRD, SRRM1, ST8SIA5, STAC, STS, STX18, SYPL2, TAFA4, TANC1, TCEAL8, TCEAL9, TEX15, TFPI2, TFR2, THAP4, THEMIS2, THY1, TMC5, TMEM120B, TMEM200A, TNFRSF11A, TNFRSF21, TOGARAM1, TPCN1,
TRHDE, TRIB1, TRIB2, TRIM14, TRIM21, TRIM38, TRPC4, TWIST2, TXLNG, UNC119, VSNL1, WDR59, WIF1, WWC1, ZDHHC3, ZIC1, ZNF329, ZNF382, ZNF398, ZNF417, ZNF506, ZNF593, ZNF619, ZNF804A, ZNF827,
ZNF841, ZNFX1

Gene set: GSE242290 3 V 7 GLUTATHIONE HUMAN
Study: GSE242290
